Gene list: LJP006 HS578T 3H-OSI-027-10
Species: Homo sapiens
Database: Enrichr library LINCS L1000 Chem Pert
Set type: genes differentially expressed after treatment with a drug or compound
Resource: https://clue.io/

Up-regulated or higher (35):
- KLF4 (KLF transcription factor 4)
- LEPR (leptin receptor)
- FZD7 (frizzled class receptor 7)
- RCN3 (reticulocalbin 3)
- COL18A1 (collagen type XVIII alpha 1 chain)
- VEGFA (vascular endothelial growth factor A)
- CDH11 (cadherin 11)
- CD24 (CD24 molecule)
- KDM3A (lysine demethylase 3A)
- CCN2 (cellular communication network factor 2)
- FST (follistatin)
- TRIB2 (tribbles pseudokinase 2)
- DST (dystonin)
- OGN (osteoglycin)
- KRT14 (keratin 14)
- ARID5B (AT-rich interaction domain 5B)
- AHNAK (AHNAK nucleoprotein)
- LDLR (low density lipoprotein receptor)
- EGR1 (early growth response 1)
- KLF6 (KLF transcription factor 6)
- PTN (pleiotrophin)
- CHI3L1 (chitinase 3 like 1)
- GOLGA8A (golgin A8 family member A)
- TCN1 (transcobalamin 1)
- NEFL (neurofilament light chain)
- XIST (X inactive specific transcript)
- TFAP2A (transcription factor AP-2 alpha)
- CYP1B1 (cytochrome P450 family 1 subfamily B member 1)
- NDRG1 (N-myc downstream regulated 1)
- HSPA6 (heat shock protein family A (Hsp70) member 6)
- CEP15 (centrosomal protein 15)
- FBXO11 (F-box protein 11)
- TSPAN5 (tetraspanin 5)
- LMNA (lamin A/C)
- DUSP6 (dual specificity phosphatase 6)

Down-regulated or lower (50):
A2M, ARHGDIB, ATP2A2, C3, CCDC86, CCL19, CDC25A, CDC42, CDK2AP1, CEACAM6, COL3A1, CP, CXADR, CXCL9, DDIT4, DIO2, EPN2, FGA, FGB, FHL1, FOXF1, GSTT1, HOPX, HSPA1A, HSPB8,
KCNJ2, KIAA0485, KRT13, KRT18, KRT4, LIMCH1, MEIS1, MEIS3P1, NXT1, PCLAF, PCNA, PEX11A, PFN2, PITX1, PRR15L, RBPMS, RTN1, S100P, SLC24A3, SSBP2, TF, TGM2, TSKU, WFDC1, ZNF652
